# GDNF

Organism: Homo sapiens
Source: PTMsigDB
Category: sites that change under a treatment, curated by PhosphoSitePlus

Proteins with sites that go up (4):
- AKT1 (AKT serine/threonine kinase 1): S473 up; PMID 20531297, 12242309
- RET (ret proto-oncogene): Y1062 up; Y905 up; Y1096 up; Y1015 up; PMID 11360177, 15286081, 20531297, 11002419, 10995764, 11713247 and 3 more
- MAPK1 (mitogen-activated protein kinase 1): T185 up; Y187 up; PMID 12242309, 17209045, 20531297
- MAPK3 (mitogen-activated protein kinase 3): T202 up; Y204 up; PMID 12242309, 20531297, 17209045
